Organism: Homo sapiens
Source: Harmonizome dataset Tahoe Therapeutics Tahoe 100M Perturbation Atlas
Set type: drug perturbation
Association: gene-drug perturbation associations by differential expression of gene following drug perturbation
Measurement: gene expression by RNA-seq

Increased expression (100):
- HSP90AA1 (heat shock protein 90 alpha family class A member 1)
- HSP90AB1 (heat shock protein 90 alpha family class B member 1)
- LDHA (lactate dehydrogenase A)
- KYNU (kynureninase)
- RPS12 (ribosomal protein S12)
- SPTBN1 (spectrin beta, non-erythrocytic 1)
- ESYT2 (extended synaptotagmin 2)
- COL8A1 (collagen type VIII alpha 1 chain)
- VIM (vimentin)
- PDLIM5 (PDZ and LIM domain 5)
- FTH1 (ferritin heavy chain 1)
- RPS8 (ribosomal protein S8)
- DGKD (diacylglycerol kinase delta)
- RASSF8 (Ras association domain family member 8)
- TNFAIP3 (TNF alpha induced protein 3)
- SH3KBP1 (SH3 domain containing kinase binding protein 1)
- CD109 (CD109 molecule)
- ZEB2 (zinc finger E-box binding homeobox 2)
- GBE1 (1,4-alpha-glucan branching enzyme 1)
- AGTPBP1 (ATP/GTP binding carboxypeptidase 1)
- NAP1L1 (nucleosome assembly protein 1 like 1)
- RPS3 (ribosomal protein S3)
- LOC102724023 (glutamine amidotransferase class 1 domain containing 3B)
- RACK1 (receptor for activated C kinase 1)
- RPS2 (ribosomal protein S2)
- RPL26 (ribosomal protein L26)
- HSPD1 (heat shock protein family D (Hsp60) member 1)
- RPS17 (ribosomal protein S17)
- BZW1 (basic leucine zipper and W2 domains 1)
- MYOF (myoferlin)
- ARIH1 (ariadne RBR E3 ubiquitin protein ligase 1)
- NR4A2 (nuclear receptor subfamily 4 group A member 2)
- HERC4 (HECT and RLD domain containing E3 ubiquitin protein ligase 4)
- CREB5 (cAMP responsive element binding protein 5)
- CYP1B1 (cytochrome P450 family 1 subfamily B member 1)
- EZR (ezrin)
- RAB3B (RAB3B, member RAS oncogene family)
- EPB41L3 (erythrocyte membrane protein band 4.1 like 3)
- CHD1 (chromodomain helicase DNA binding protein 1)
- GDA (guanine deaminase)
- ENO1 (enolase 1)
- DDIT4 (DNA damage inducible transcript 4)
- PM20D1 (peptidase M20 domain containing 1)
- CALM1 (calmodulin 1)
- ATP2B1 (ATPase plasma membrane Ca2+ transporting 1)
- SAMD4A (sterile alpha motif domain containing 4A)
- PSD3 (pleckstrin and Sec7 domain containing 3)
- KRT19 (keratin 19)
- RPS7 (ribosomal protein S7)
- CLU (clusterin)
- MAP7 (microtubule associated protein 7)
- NPM1 (nucleophosmin 1)
- RPL7 (ribosomal protein L7)
- PKM (pyruvate kinase M1/2)
- RPL12 (ribosomal protein L12)
- KMT2C (lysine methyltransferase 2C)
- BNIP3L (BCL2 interacting protein 3 like)
- MYC (MYC proto-oncogene, bHLH transcription factor)
- FMNL2 (formin like 2)
- CTBP2 (C-terminal binding protein 2)
- PITPNC1 (phosphatidylinositol transfer protein cytoplasmic 1)
- SET (SET nuclear proto-oncogene)
- P3H2 (prolyl 3-hydroxylase 2)
- DNER (delta/notch like EGF repeat containing)
- NR4A3 (nuclear receptor subfamily 4 group A member 3)
- IRS2 (insulin receptor substrate 2)
- EIF3A (eukaryotic translation initiation factor 3 subunit A)
- FTL (ferritin light chain)
- TPI1 (triosephosphate isomerase 1)
- ZMIZ1 (zinc finger MIZ-type containing 1)
- COL5A2 (collagen type V alpha 2 chain)
- NFE2L2 (NFE2 like bZIP transcription factor 2)
- RPS4X (ribosomal protein S4 X-linked)
- SLF1 (SMC5/6 complex localization factor 1)
- SMAD2 (SMAD family member 2)
- SNCA (synuclein alpha)
- TRIO (trio Rho guanine nucleotide exchange factor)
- STC2 (stanniocalcin 2)
- HILPDA (hypoxia inducible lipid droplet associated)
- GRAMD1B (GRAM domain containing 1B)
- NR3C1 (nuclear receptor subfamily 3 group C member 1)
- RPS27 (ribosomal protein S27)
- MCL1 (MCL1 apoptosis regulator, BCL2 family member)
- BNIP3 (BCL2 interacting protein 3)
- NTN4 (netrin 4)
- SLC2A13 (solute carrier family 2 member 13)
- NFX1 (nuclear transcription factor, X-box binding 1)
- RPLP0 (ribosomal protein lateral stalk subunit P0)
- DPP10 (dipeptidyl peptidase like 10)
- SOX9 (SRY-box transcription factor 9)
- RPL21 (ribosomal protein L21)
- BMP6 (bone morphogenetic protein 6)
- COL4A5 (collagen type IV alpha 5 chain)
- RPL18 (ribosomal protein L18)
- DOCK4 (dedicator of cytokinesis 4)
- RASAL2 (RAS protein activator like 2)
- ABLIM1 (actin binding LIM protein 1)
- DNAJC5 (DnaJ heat shock protein family (Hsp40) member C5)
- NFAT5 (nuclear factor of activated T cells 5)
- PCBP2 (poly(rC) binding protein 2)

Decreased expression (100):
- FN1 (fibronectin 1)
- GAPDH (glyceraldehyde-3-phosphate dehydrogenase)
- HSPA5 (heat shock protein family A (Hsp70) member 5)
- IGFBP3 (insulin like growth factor binding protein 3)
- TM4SF1 (transmembrane 4 L six family member 1)
- PDE3A (phosphodiesterase 3A)
- PDE4D (phosphodiesterase 4D)
- CANX (calnexin)
- ACTG1 (actin gamma 1)
- RPL35A (ribosomal protein L35a)
- SMYD3 (SET and MYND domain containing 3)
- PLCB1 (phospholipase C beta 1)
- CDH13 (cadherin 13)
- MDM2 (MDM2 proto-oncogene)
- SEMA3A (semaphorin 3A)
- AGAP1 (ArfGAP with GTPase domain, ankyrin repeat and PH domain 1)
- NAMPT (nicotinamide phosphoribosyltransferase)
- EIF1 (eukaryotic translation initiation factor 1)
- PTMA (prothymosin alpha)
- TMSB10 (thymosin beta 10)
- HSP90B1 (heat shock protein 90 beta family member 1)
- TFPI2 (tissue factor pathway inhibitor 2)
- SPOCK1 (SPARC (osteonectin), cwcv and kazal like domains proteoglycan 1)
- VCL (vinculin)
- AHNAK (AHNAK nucleoprotein)
- ADAMTS6 (ADAM metallopeptidase with thrombospondin type 1 motif 6)
- UBC (ubiquitin C)
- TMSB4X (thymosin beta 4 X-linked)
- SLC7A11 (solute carrier family 7 member 11)
- RBMS3 (RNA binding motif single stranded interacting protein 3)
- NCKAP5 (NCK associated protein 5)
- CTNND2 (catenin delta 2)
- SCD (stearoyl-CoA desaturase)
- STC1 (stanniocalcin 1)
- RPL34 (ribosomal protein L34)
- SLC38A2 (solute carrier family 38 member 2)
- HLA-B (major histocompatibility complex, class I, B)
- NALF1 (NALCN channel auxiliary factor 1)
- RBM39 (RNA binding motif protein 39)
- ZMYND8 (zinc finger MYND-type containing 8)
- RPL38 (ribosomal protein L38)
- RPS21 (ribosomal protein S21)
- PTPRM (protein tyrosine phosphatase receptor type M)
- WARS1 (tryptophanyl-tRNA synthetase 1)
- PPIB (peptidylprolyl isomerase B)
- THSD4 (thrombospondin type 1 domain containing 4)
- RPS29 (ribosomal protein S29)
- BCAS3 (BCAS3 microtubule associated cell migration factor)
- LMAN1 (lectin, mannose binding 1)
- STEAP1B (STEAP family member 1B)
- TBXT (T-box transcription factor T)
- ESM1 (endothelial cell specific molecule 1)
- DLGAP1 (DLG associated protein 1)
- NRCAM (neuronal cell adhesion molecule)
- PGK1 (phosphoglycerate kinase 1)
- PDE1C (phosphodiesterase 1C)
- PCBP3 (poly(rC) binding protein 3)
- KDM3A (lysine demethylase 3A)
- RPH3AL (rabphilin 3A like (without C2 domains))
- PTGR1 (prostaglandin reductase 1)
- GNAS (GNAS complex locus)
- SHANK2 (SH3 and multiple ankyrin repeat domains 2)
- HIF1A (hypoxia inducible factor 1 subunit alpha)
- S100A10 (S100 calcium binding protein A10)
- KIAA0825 (KIAA0825)
- ADGRD1 (adhesion G protein-coupled receptor D1)
- CALR (calreticulin)
- CD63 (CD63 molecule)
- PTPRD (protein tyrosine phosphatase receptor type D)
- PBX1 (PBX homeobox 1)
- N4BP2L2 (NEDD4 binding protein 2 like 2)
- PDIA4 (protein disulfide isomerase family A member 4)
- SRGN (serglycin)
- CDK12 (cyclin dependent kinase 12)
- IER3 (immediate early response 3)
- RPL6 (ribosomal protein L6)
- RPS23 (ribosomal protein S23)
- ASH1L (ASH1 like histone lysine methyltransferase)
- TBC1D22A (TBC1 domain family member 22A)
- LAMB1 (laminin subunit beta 1)
- TAS2R14 (taste 2 receptor member 14)
- AGR2 (anterior gradient 2, protein disulphide isomerase family member)
- FUS (FUS DNA/RNA binding protein)
- RPS11 (ribosomal protein S11)
- TPM4 (tropomyosin 4)
- RRBP1 (ribosome binding protein 1)
- NHS (NHS actin remodeling regulator)
- ARF1 (ARF GTPase 1)
- POLR2A (RNA polymerase II subunit A)
- RPS24 (ribosomal protein S24)
- CTSL (cathepsin L)
- ATP5F1B (ATP synthase F1 subunit beta)
- RTN1 (reticulon 1)
- RPS15 (ribosomal protein S15)
- LIMCH1 (LIM and calponin homology domains 1)
- SEC31A (SEC31 homolog A, COPII component)
- NCAM2 (neural cell adhesion molecule 2)
- FBXO11 (F-box protein 11)
- DPYD (dihydropyrimidine dehydrogenase)
- CADM2 (cell adhesion molecule 2)

Gene set: Everolimus_NCI-H460
Everolimus perturbation in NCI-H460 cell line (Tahoe Therapeutics)
